Organism: Mus musculus (genes given as human orthologs)
Source: Harmonizome dataset RummaGEO Gene Perturbation Signatures
Set type: gene perturbation
Association: gene-gene perturbation associations by differential expression of genes across RNA-seq samples from NCBI GEO
Measurement: gene expression by RNA-seq

Increased expression (1104):
PLAU TNFAIP2 RNF11 DEK IDH3A ITGA4 SNX13 CPD PPP1R2 AGFG1 STEEP1 HAVCR2 SIRT1 CDH5 CD180 HERC3 SELENOT RBM46 PIK3CG IRF2BP2 MAN2A1 RNFT1 ZRANB2 MAP2K1 TTC39A
EDEM3 GPNMB KCTD12 F10 ANTXR1 G3BP2 ACER3 SRGN ABI1 TLR2 BRCA1 ZMIZ1 P2RY14 CXCL12 KCNC2 TLR6 EHD4 LATS2 PTX3 ABHD17C NEDD4L RAB18 DOC2B ITGA6 SLC9A4
MRTFA GNG2 CLSTN3 PABIR2 SPARCL1 H3-3A DR1 STOM MAP3K3 ITGAL CTSK LNPK FHL1 EGR2 UNC93B1 PLTP LACC1 CLEC12A TPCN2 C5AR2 RCN2 CPT1A PCDH7 KRCC1 ARFIP1
SDC3 DAGLB STK17B KLF4 GSK3B FCHSD2 TNIP3 BKGD SLC38A1 BMP2K LYRM7 MYLIP NCEH1 RPRM FNDC3B RYR2 FAM43A YWHAZ STXBP3 TIFA CKAP2L CCK RCOR1 MIB1 ATP6AP2
CSF1R SEL1L3 S1PR1 TSPAN33 FGF7 CSNK1A1 KIF21B ELL2 HIPK1 SEPTIN8 SLC6A6 FRMD4B TET3 GZMB MFSD12 GOLPH3 CSF2RB ABHD3 PTPRE RHOV RSBN1L TOP1 CDKN1A ABTB2 MAFB
DUSP5 USP45 ATP1A3 COL5A1 ATP6V1A BMAL1 SLC38A6 SLC35A3 NCKAP1L LGALS3BP SAMD4A KIF21A SHISA9 CD86 CCND1 KCNA5 FBLIM1 PNO1 MICAL2 CLEC1A SNX10 IGSF6 TOPBP1 GALNT4 GABPA
MYOF LRRK2 SOAT1 DLAT LMO2 CCBE1 ANKIB1 MGAT2 NT5DC1 SYCP3 SLC5A3 CDK18 LCP2 LFNG COL4A1 EPSTI1 SASH1 DOCK2 FAM13C EDN1 COPG2 SLC25A13 SCAI PYROXD2 B3GALT2
RMDN3 SLC71A2 TCP11L2 CD200R1 DPEP2 ATP6V0D2 EFCAB8 CRIM1 VAV1 SEMA6D MS4A7 ADAM12 MPDZ IL10RA ACTN1 C1QB SLAIN2 LRRC25 YTHDF3 IL1R1 BZW1 HPCA ZBTB35 MRC1 AKIRIN1
FIGNL1 ACBD3 GZMK AP1AR USP32 ITGAV CDKN1B CYP1B1 CD48 TDRD12 RPS6KA3 JAK1 DACH1 KIF5B COL1A2 AP3S1 SNTB1 ADAMTS12 GCLM RASGEF1B ADCY7 CNEP1R1 ENTPD1 VSIG8 CHRM4
ENTPD7 FAM91A1 DMD QPCT ST8SIA4 CTSC OTOP1 SRSF10 NBEAL1 NCF2 TANC1 ITCH MOSPD2 IL1RN IRAG2 MYEF2 RAB31 CYFIP1 MAMDC2 CAV2 SLC67A2 PACC1 NPAS4 ATP10A MYH13
THBS1 SACK1D CALCRL LIPA TGFBR2 WEE1 TBC1D8B RBL2 TMEM38B LCK ACVR2A ARHGEF37 ANKDD1A CD9 RAB7B MINDY2 VBP1 TRIM23 PREX1 FTCD KIAA0408 IRF8 SCPEP1 KLHL7 HYCC2
NEK7 TINAGL1 ADAM8 CIP2A RETREG1 CYYR1 CD22 OTULINL GDF3 SLAMF8 PDLIM5 GSAP LUM PDGFRA LAT2 ART4 FNIP2 STARD8 PLEKHA7 REPS2 HIVEP1 FSCN2 TMOD3 PRKCH ELMO2
CD44 MSR1 GPRIN3 DDI2 MEX3C SEMA7A SHROOM2 TNFRSF1B YAF2 CCN4 C5AR1 CDH11 PLPP3 IFNLR1 EOMES SEPTIN10 CPEB4 TGFBR1 HNRNPH2 MCOLN2 ITM2B STAM2 TUSC3 ATP13A3 PLOD2
PRR16 CDC50A SIRPA RUNX2 LRRC66 CD84 FMN1 FCGR1A CHCHD10 LDB2 SH3BGRL SERINC3 HEBP2 CSGALNACT2 CREG1 ACBD5 EIF4E FREM1 CYFIP2 GCK AVL9 UBE2G1 HPGD VGLL3 LRRN1
EZR TM6SF1 TM4SF19 MYO1B UBA6 MYO1G CD300LB NEDD9 POSTN MMP19 FUT4 SIK1 TMEM106B CENPC APP EFHD2 VCAM1 SEC24D GNG12 MME FMO2 OIT3 CDC42EP3 LRRC59 CRY1
SLC66A3 SDHAF3 TOR4A IDI1 RASSF5 TREM2 VIPR2 CPEB2 SNTB2 PLD3 GUSB SSR3 SOCS4 GAS2L3 GPM6B PRKAR2B VAV3 PLEKHO2 ARSB ARHGAP30 GPR50 EFR3B TENT2 TMEM165 FOSL1
RAB12 GLIPR1 BMPER SMS DSE HMGCS1 TCEAL8 SEC24A SAR1B MPP7 ZNF711 DDX3X WLS BTK SERINC1 FAM241A HPX ANPEP SORBS2 ULBP1 CD53 CD5 COL3A1 P2RY6 ARF4
PSAP HEPHL1 C9orf72 COPB1 IMPACT NHSL3 ACTR3 WFS1 DCN PLA2R1 GJA1 SLC4A7 P2RX7 WSB1 PALLD CCNG2 ZBTB18 VMA21 SUZ12 ZEB2 PDPK1 ATF7IP2 NCOA2 ADD3 RAP2C
KLF3 EPGN OTUD4 EIF2AK3 ABCA9 NXPE4 PPP1R9B MS4A4A REEP3 C1QTNF3 FPR2 ID2 PIP4K2A UBA3 ABHD17B LOX CHAF1A MYO1F BST1 DNAJB9 DNAJB4 IL13RA1 TNFRSF12A LYSMD3 PRELID3B
HMOX1 SLC16A12 TFDP1 FAM135A EVL RASAL3 ANLN PLEKHA1 AEBP1 CTNNB1 F2R SLC71A1 CLEC7A MCTP1 GPR68 PDGFD ACKR1 NAB1 DMXL1 SLAMF7 ARFGEF2 NPR3 GSG1L VCPIP1 CD36
YME1L1 NCAN OLFM2 BMI1 CHP2 FBLN2 CYRIB ADAM9 RAB4A CYTIP STX7 FBXL5 FYTTD1 GMFB LCP1 APBB1IP SLC25A16 ZFX ADSS1 LAMP2 AFF4 SKIL FUBP1 RNF128 NCK1
PROS1 KCNJ16 IRF5 FERMT3 NAV3 HPGDS PRKCD ASPN BCAR3 DHX15 GPR174 PLA2G7 UVRAG CTH CLEC4D HCCS KITLG SELPLG P2RY12 MMD ENPEP KLF9 WIPF1 STK24 MYCBP2
C5orf24 CEACAM16 TMX3 ZBTB33 NUP153 ABR ARHGAP1 CFH RNF6 PIK3CD GPR65 GMNN MAPK6 TMEM132B NCF4 HSD11B2 TSC22D1 RAB11FIP5 CAPZA1 PTPN12 ELF1 HNRNPF DDIT4 MZT1 RP2
RASA1 ZNF367 TMEM168 JRKL C1QC FCHO2 TNFAIP3 CLIC5 LAYN CPZ CA6 LIN7C NPTN TSPAN3 MOB1B YIPF4 SLC41A2 ARHGAP15 SYNGR1 RAB1A TBC1D8 SELP SNX6 HMGA1 GOLIM4
AZIN1 ANGPTL1 SLC37A2 RNF149 HS3ST2 COLGALT1 HYDIN GAB2 GNAI3 HCK ATP6V1B2 TNPO1 MEF2A KLHL4 PCYOX1 USP25 HNRNPK SERPINE1 RAPGEF6 CERK TUBGCP5 CD164 SDC1 TOM1L1 LTBP3
ARL15 ARHGAP25 DOCK10 PCDHA6 MMP2 RAD21 LRCH1 LAPTM5 DNM1L ARHGAP19 PRUNE2 ARHGAP6 HDIP1 SEPTIN7 LCTL NIPA2 FGL2 SRPX ENPP2 GPCPD1 GNAL MARCHF1 FAM174A LCORL IFI30
GPM6A DIPK2A LY9 CILP TPH2 RDX MACIR SH3BP2 TOB1 MBNL2 ZRANB3 SACM1L PRPS1L1 RNF180 NSDHL GPR137B SPPL2A CAMK1D RAC2 MIS18BP1 LRRFIP1 KCTD10 TLR7 SPAG9 SLIT2
WNT5A ITGAX EGFR BASP1 DCBLD2 COTL1 GPR176 TADA1 TBC1D15 RESF1 SCOC ELOVL3 PLEK CALM2 CAPRIN1 PLXNB2 IDS CTSS SH3PXD2B PPP4R3A CYBB LIMS1 TFPI2 RAP1A MATR3
ERBIN IL7R PTMA PCDHGC5 ADAMTS4 PPP3R1 PPP1CB ECT2 PTGFRN RNF115 MEX3B GUCY1B1 MEF2C TMED5 FHL3 ATP8B4 RASSF4 ECHDC1 C19orf38 B4GALT5 PLXNC1 KPNA4 ZFP62 QKI SPP1
PRKCB ACSL1 HK3 CMPK1 SLA RNF13 CYSLTR1 ADAM10 ACTR2 TPD52 COL5A2 GPR55 MAST4 PI4K2B EPS8 NKG7 B2M OSBPL8 COL4A5 SEPTIN11 RTN4 SLC40A1 AFAP1L2 TMEM123 SLC38A2
ADAM23 LATS1 CAV1 ETS1 CAPG CTTNBP2NL BET1 GOLGA7 KBTBD7 TMEM135 NTN1 TANK PPTC7 UBASH3B CSTF2 SNX30 PTPRC KCNJ14 GFPT1 MOSPD1 XRN2 LGR4 RHOB DHRS9 THEMIS
CCL5 TMED7 TSC22D2 MEGF9 CACNA1G LBH HSD17B12 CBFB TOGARAM1 SGPL1 HNRNPH1 CHMP2B EVI2B SMC2 GALNT6 RPE AP1S2 NFE2L2 SLC7A2 PIK3AP1 NRBF2 TMEM65 DNMT3A YES1 TCEAL9
PIANP PDCL B4GALNT1 GPRC5B TMEM181 GOLM1 UMAD1 RGS18 BLNK ARL11 ITGAD ZSWIM6 TBXAS1 DCBLD1 ATP11C PIK3IP1 WWP1 TM9SF2 EID1 TMEM47 ABCA1 GNPDA2 ETV1 LEMD3 CCDC47
TTYH3 GCNT2 EDNRB CD37 ARHGAP5 LRRC58 TLR8 TLR1 FAM199X STAP1 CEP76 RGS2 SMIM15 ITGB2 OXR1 MRTFB KLF10 SP3 LYN CEMIP2 GPR34 CORO1C RHOQ SPI1 CAMK2A
GATM SPRED1 RNF4 CEP55 CLINT1 EGR3 TNFRSF11A PRPS1 RAB5A VLDLR CD83 PNPLA8 HPRT1 SYPL1 TMEM161B NXT2 CASD1 LRIF1 RBM7 SGMS1 MYO1E BPNT2 NIBAN2 SHTN1 PKN1
ZFAND5 NID1 CARD11 SELENOP MFAP4 STK4 C5 HDAC9 CARD9 SLC23A2 CADM1 CMIP PTBP3 FAM117B KIT PALM2AKAP2 CNOT6L HS6ST1 ZHX1 C6orf62 GDA FAM110C SLC4A4 PIK3R5 PLIN2
BMPR1A LGMN KPNA3 WASL ADAP2 LMNB1 FMR1 TNIP1 DDIAS IPO9 CCNG1 NSUN3 HERPUD2 PRKACB UCP2 DUSP3 TMEM182 TMEM144 ZC3H12D IKZF5 RGS1 OGN STXBP4 HSPA13 GIMAP8
VPS35 BMPR2 ADGRE1 ZNF800 PANK3 GPR85 KLRK1 LRATD2 TOP2B STAC2 CREG2 GCNT1 ERGIC1 F7 CCDC85A CD300A DHCR24 MAP7D2 EIF4G2 PCMTD2 SERP1 SPECC1 IGSF10 WAS NUS1
PGLYRP2 NLRP1 MTPN CSNK1G3 NUP160 SYK LRCH2 RAMAC CHMP1B PPIP5K2 GRIA3 LIN9 SERINC5 C18orf54 MAN1A1 RNF2 TAF2 CDON DMXL2 GLYCTK DOCK4 DCSTAMP SESN1 CNOT6 CHTF8
MTDH FLVCR1 DAB2 SLC11A1 MAN1C1 NPL FZD5 ITIH5 MTMR6 LGALS3 CD68 ARHGAP9 TENT4B RAB8B SDCBP PIK3C2A TMEM68 LPAR5 ARL1 PRSS23 SECISBP2L TYROBP UBD KLHL13 INPP4B
CAPZA2 GORAB C3AR1 APOBEC1 SMAD1 RAB10 MDFIC SGPP1 GMIP PRSS16 DCK ITPRID2 LYPLA1 DHRS7B TNFAIP6 IQGAP1 RHOBTB3 CHM TP53INP1 RAP1B ATP1A1 DEPDC1 TNS3 UBE2D3 YTHDC2
COX11 MYH15 FGD3 SYAP1 MAN2B1 MARK1 MARCHF7 FBLN7 PICALM SGK1 SAMTOR MLIP PTPN6 DSEL ATF3 PRRG1 GALNT7 RALGDS NAA50 CRK ADGRG6 KCNN4 NCKAP1 VWF WASHC4
PTPRJ SNX5 ATP2B1 PAK1 INPP5D SLC39A10 SOCS5 MAP2K4 JCHAIN CD2AP HTR2B CLIC4 ATP2C1 CDK17 LPXN GLA NDFIP2 RNF44 GULP1 EVI2A ME1 MTF2 MORF4L2 LSS CD28
ADAM17 BIN2 CYTH3 KLHL5 LAMP1 SLC25A30 SLC16A1 PPP4R3B MTFR1 EEF1E1 CYTH4 PCGF6 AHNAK2 MARCHF3 UBL3 SH3BGRL2 ITGAM PTPN22 TRAF1 STAB2 SEMA4D MMP12 HIF1A FAM76B TAF9
PDCD10 C1GALT1 NCF1 ASAH1

Decreased expression (391):
MAPT MPND RPS27A GPX4 TXNL4A STC2 UQCRQ NAA10 GPX3 MFNG SMARCD3 NDUFA1 TMEM238 NDUFS6 MYO5C C12orf57 NTAN1 NDUFB2 MRPS15 ATP6V0E2 LDAF1 NUDT16L1 USP50 NDUFAF8 CRYAB
YJEFN3 NDUFAF3 MYO1H HDDC2 DNAJC15 TXNL4B UQCR10 GRIK5 GCDH ST6GALNAC5 EIF4EBP3 DPM1 POLL AHNAK KRTDAP NPDC1 C22orf39 MEPCE HINT2 RDH5 LIPE AKR7A2 PYGL DLX6 COXFA4
LRRC61 PNPLA2 CUEDC2 NOP10 ELOF1 RAD9B CYP2E1 HSD17B10 TSPO PLA2G4B PPP1R1A IGFBP6 BAIAP2L2 DMKN SLIT3 RHBDL1 ZNF524 CBS SLC25A29 PEX39 GSN KIAA1614 AP1S3 BCAT2 FAM177A1
TP53I13 MAP3K10 PNLDC1 SDHB RPS21 MRPS16 RPLP1 MRPS24 CISD3 JUP NDUFB8 PRODH EMC10 GATD3 RABAC1 NALF1 RP9 ACSF3 CDH10 HOXA7 RPS28 C1QTNF4 COX8A KHK ANAPC11
DRAP1 LINGO4 LARS2 RRAS PINK1 RPS29 SQOR MGST3 FGF2 DCTPP1 HINT3 MPV17L2 IL17RE PPDPF TIMM50 IFT27 PFKFB1 RNPEPL1 NDUFB9 EXOSC5 GPAT2 UQCRH CHMP2A FDFT1 SNCG
STUB1 GRK4 TSPAN4 RPS14 SPATA17 BCL2L12 CPNE9 MCRIP2 THNSL2 UBN2 INSYN2A FXYD1 NAXE BLCAP TTC36 CLPP C1orf122 KIF3A DMRT2 CDSN TXN2 PTTG1 ALAD CYB5A PTMS
APOE GSTT1 POPDC2 KCTD17 PHPT1 APOC1 FMC1 DTNBP1 FTH1 COX7C KLC3 CABP7 UBL5 OAZ1 NECAB1 REX1BD RIBC1 CHST1 EBF1 COX17 SELENOW WBP1 NDUFV3 CBX6 RPL26
C8orf82 UPP2 ADIG NFIA RPL31 NDUFA13 ATP5F1D ELOB SLIRP PHYHD1 NDUFA7 TBC1D17 ALB CCDC85B UQCR11 PRTN3 PET117 POLR2I NAA38 CAPNS1 MPST OXLD1 IFI27L2 CCDC152 FABP4
H2AJ NTHL1 SOD1 GRHPR EGLN2 GPX1 STK11 COX14 FN3K RDM1 PHGDH AMHR2 GRM5 TRAPPC6A MICOS13 DBNDD2 POLR3H LRRC71 ANAPC13 ZNF185 NOL3 DDT NENF GLRX3 COX6A1
MYOM3 PIH1D1 GALK1 CDC42EP5 ATP5MF COX6C METTL26 MACROD1 UQCC3 RBMS2 MRPS18C AMOTL1 ROGDI PTGES CTIF S100A13 ISOC2 TMEM134 NDUFB11 SCAND1 ATP5ME TMEM53 TTC38 IAH1 SYN3
TIMP4 NDUFA12 MTLN NDUFB4 COX7A2 CYP19A1 NDRG2 CENPV GPRC5D SMIM1 GSTK1 COQ8A AACS ATP5PD CMKLR1 NDUFB10 SIVA1 IGFBP4 S100A1 LAMC1 CHCHD7 CD164L2 EVA1B MAP1LC3A ATP5F1E
PPA2 BLOC1S1 EEPD1 APCDD1 PAXX PBXIP1 HCFC1R1 PPIA NDUFC1 GNGT2 OR6A2 C14orf180 RPL41 CHCHD6 RAD9A GABRR2 KLF12 FBXO31 PROCA1 TMEM223 ECHDC2 MED28 ALKBH6 ECHDC3 TLCD2
RPS17 IFT43 CDK2AP2 BOLA1 GCAT MBD3 HSD17B8 ZNF771 NDUFA6 RGS7 CCL27 RPS19 OSCP1 MMP24 THAP3 EXPH5 FCGRT NDUFA2 ABHD14A NDUFA5 NDUFB1 CFD IFTAP PNKD APOA1
SLC67A1 CRYBG2 HIPK2 SH2D4A ARL2 CLMB CDO1 RPS24 TZMP1 CHCHD1 MNMIP1 DNAH14 SMDT1 C17orf67 FAM229B VEGFB UQCC2 PAGR1 DCXR UQCC6 DNAJC4 SCTR BCKDHA ROMO1 POLR2L
SP7 NDUFA3 RPSA PALM EIF4EBP1 AARD DHRS7 SH3GLB2 C11orf71 UBXN1 NNAT PI16 TSACC PXMP2 FKBP2 SMOC1 FOXP3 RETN TIMM8B FBLN1 HSD17B14 NDUFS3 NDUFS7 NRP1 ST3GAL3
RPP21 DHDH DPM3 UCK1 CTF1 ACP5 EN2 THRSP ZBTB20 ENHO RGS3 FUOM NKX6-2 RPLP2 LDHB NDUFV1

Gene list: GSE201361_0_v_1_mpst_mouse
hfd inguinal white adipose wt high fat diet (hfd) vs hfd inguinal white adipose mpst knockout high fat diet (hfd) (RummaGEO, )
Study: GSE201361
Link: https://rummageo.com/term-search?q=GSE201361
